Organism: Homo sapiens
Source: Harmonizome dataset Carcinogenome Chemical Perturbation Carcinogenicity Signatures
Set type: small molecule perturbation
Association: gene-small molecule perturbation associations by differential expression of gene following small molecule perturbation
Measurement: gene expression by L1000 assay

Increased expression (24):
CERK, HDGFL3, HYOU1, ACAA1, RBP4, ABL1, AIFM1, POLR1D, SRBD1, NKX2-5, FBXO11, TMEM208, HOXD11, CENPE, EVL, NOL8, LHX1, SORL1, ALOX12, SEC63, CAAP1, KLK11, TK1, SMAD7

Decreased expression (18):
- CCNB1 (cyclin B1)
- SCYL3 (SCY1 like pseudokinase 3)
- VAT1 (vesicle amine transport 1)
- AKR7A2 (aldo-keto reductase family 7 member A2)
- CCDC86 (coiled-coil domain containing 86)
- ARPP19 (cAMP regulated phosphoprotein 19)
- AKR7A3 (aldo-keto reductase family 7 member A3)
- DDB1 (damage specific DNA binding protein 1)
- SAC3D1 (SAC3 domain containing 1)
- POLG2 (DNA polymerase gamma 2, accessory subunit)
- GTF2H2C (GTF2H2 family member C)
- FIBP (FGF1 intracellular binding protein)
- AURKC (aurora kinase C)
- TBCA (tubulin folding cofactor A)
- SPIB (Spi-B transcription factor)
- HCFC1R1 (host cell factor C1 regulator 1)
- AK6 (adenylate kinase 6)
- GCLM (glutamate-cysteine ligase modifier subunit)

Gene list: CRCGN017_MCF10A.TP53.M_24H:M02
benzofuran 34.26 um perturbation at 24 h in MCF10A.TP53.M (Carcinogenome)
